Mir-23 27 24 Clusters GSE75909 1
Mus musculus, Enrichr library RNAseq Automatic GEO Signatures Mouse

Study: GSE75909
Set type: genes differentially expressed between conditions of a GEO RNA-seq study

Up-regulated or higher (250):
Zfp781b, Mex3b, Cacna1d, Tox, Nrn1, Trim16, Itih5, Myo1c, Camk2n1, Dap, Dst, Capn3, Hpcal1, Slfn5, 4930523C07Rik, Lag3, BC094916, Tspan13, Nr1d2, Tmt1a, Chn2, Slc39a4, Galnt4, Exoc4, Ndrg1,
Atf6, Capn2, Gpm6b, Itgam, Ptgfrn, Anxa7, Gprc5b, Cxcr1, Aopep, Syk, Itgb1, Oasl2, Thra, Bcl2a1d, Gprin3, Gvin4, Slc43a3, Arhgef10, Rsad2, Tmem176a, Peak1, Irgm2, Slc25a24, Icos, Bmp7,
Trim59, Tns1, Kcna3, Nek7, Sertad3, Nt5e, Sgk1, S100a10, Dhrs3, St3gal2, Irag2, Gpr68, Il10ra, Map3k12, Trib3, Ifit3b, Axl, Zdhhc2, Ptms, Aldh2, Ifit1, Gng2, Unc93b1, Plekho2, Phldb1,
Atcay, Nrgn, Zfp52, Cd44, Tef, Syne3, Igsf8, Prrt2, Ahnak, Slc9a7, Iqgap2, Gabarapl1, Adgrg3, Iigp1, Plek, Synpo, Amer1, Endod1, Art2a, Usp18, Igf1r, Zbtb32, Slc4a7, Ces2d-ps, Rin2,
Lysmd1, Bcl2a1b, Eea1, Snx9, Snx33, Cd9, Calhm2, Klrb1f, Pear1, Etv5, Eif4e3, Ccdc50, Wls, Chst3, Ddr1, H2-Ob, Eif2ak2, Emilin1, Stom, Rtp4, Slamf7, Lrrc8b, Rap1gap2, Slc39a1, Niban1,
Mxd4, Lrrc8a, Heg1, Atxn1l, Atg9b, Mtf2, Rarg, Ifi209, Rgs8, Mx2, Gzmk, Maf, Angptl2, Dync1li2, Cdc25b, Sptb, Tiam1, Smo, Igf2r, Plin3, Ifi27l2a, Gm10171, Slc66a3, Ctsb, Maml3,
H1f0, Cdc42ep3, Gbp6, Nynrin, Nhsl1, Stx11, Vim, Pdcd1, Ptger2, Pik3ap1, Tor3a, Bcl2l2, Ly6a, Smcr8, Cirsr, Capg, Ly6d, 9930111J21Rik1, Tmem176b, Cmpk2, Ccr4, Epas1, Gypc, Ggta1, Lpar6,
Tshz2, Ms4a4c, E2f2, Syt11, Trps1, Wfikkn2, Ccdc28b, Kcna2, Nrp1, Eef2k, Atxn1, Alcam, Sh2d1a, Stat2, Ybx3, Pcdhga10, Luzp1, Gstt2, Slc9a9, Trio, Cbx6, Cyfip1, Tnfsf11, H2-Q2, Kif13a,
Il21, Lynx1, Ifih1, Rab6b, Syde1, Cxcr5, Dntt, Cxcr3, Gpr155, Eif5a2, Ehd3, Ssbp2, Pck2, Micu1, Ifit3, Slfn3, Ifit2, Mmp14, Itga4, Cacnb3, Dsp, Ptpn3, Cd163, Tbc1d4, Cpd,
Oas2, Dpp4, Evi2b, 9930111J21Rik2, Leprot, Entpd1, Rgl1, Tspan31, Chdh, Ikzf2, Abcg2, Cd226, Isg20, Isg15, Tnfsf14, Myo10, Tjp2, Plekho1, Sytl2, Igsf3, Anxa2, Cenpb, Dok2, Lclat1, Grb7

Down-regulated or lower (250):
Acsbg1, Acss1, Actg1, Adam6b, Adamts14, Adgre5, Adi1, Adpgk, Afdn, Agpat1, Ahcyl2, AI854703, Akirin1, Aldh5a1, Ampd3, Amz1, Amz2, Ap3m1-ps, Arfgef1, Arpc1a, Atxn7l3b, Aven, B630019K06Rik, BC021614, Bid,
Calm3, Ccng1, Ccnk, Cdv3, Cenpt, Chpf, Cisd3, Clcn3, Cotl1, Cpeb2, Cpne1, Cpsf4, Ctsw, Cyp4v3, Dbf4, Degs2, Dffb, Dhx32, Dip2c, Dnaja4, Dop1a, E2f4, Ears2, Ecm1, Eef1g,
Eef2, Eif3f, Eif4ebp2, Elf4, Emid1, Eml5, Entpd6, Epb41, Epb41l1, Erp29, Evl, Fam174b, Fam234b, Fasl, Fasn, Fibcd1, Flt3l, Fntb, G6pdx, Gaa, Gabrr2, Galnt1, Gfer, Gfpt1, Gfus,
Gm10275, Gm14494, Gm15427, Gm2237, Gm6170, Gm7808, Gm9794, Gmip, Gprasp1, Gprasp2, Grk6, Gstcd, H2-DMa, Hcst, Hipk2, Hmgn1, Hmgn2, Hsp90ab1, Hspd1, Hspe1, Hsph1, Igfbp4, Ing5, Izumo4, Kif1b,
Kif20b, Lasp1, Lmnb1, Map3k14, Mapk14, Mapkapk3, Matk, Med10, Med8, Metap1d, Mfhas1, Mknk2, Mob3c, Mrpl11, Psap, N4bp2, Nacc1, Nat14, Ndufa3, Ndufs4, Nlk, Nln, Npepps, Npm1, Nrros,
Nup210, Ogfr, Osgin1, P4hb, Pacsin1, Padi2, Pde1b, Pdk1, Phb1, Pigt, Pik3cb, Pik3r5, Plekhj1, Plpp6, Poli, Ppcdc, Ppm1h, Ppm1j, Ppp1r13b, Ppp1r14b, Prkar2a, Prkcsh, Pskh1, Rab3ip, Rack1,
Rara, Rasa2, Rasgrp2, Raver2, Rcn1, Relt, Retreg3, Rgs11, Rgs19, Rhob, Ripk3, Rnf138, RP23-41B18.5, RP24-560O24.2, Rpl10-ps3, Rpl15, Rpl18a, Rpl22, Rpl23, Rpl23a, Rpl28, Rpl28-ps1, Rpl34, Rpl35rt, Rpl36a,
Rpl37a, Rpl38, Rpl39-ps1, Rpl4, Rpl5, Rps15a, Rps20, Rps23, Rps24, Rps26, Rps27, Rps27a, Rps27rt, Rps29, Rps4x, Rps5, Rps7-ps3, Rps8, Rpsa, Rpsa-ps10, Sanbr, Scarb1, Sema4b, Serpini1, Sfxn1,
Sh2d2a, Shisa7, Sidt1, Slc16a5, Slc25a44, Slc7a1, Slpi, Smad1, Sms, Snap29, Spsb1, Sptlc2, Sub1, Sys1, Taf10, Taf4b, Tent5a, Tes, Thap12, Tmbim6, Tmem268, Tmsb10, Tmsb10b, Trim65, Triobp,
Tspan9, Ttc7b, Ttll3, Ttyh3, Tuba4a, Uba52rt, Ube2r2, Ube2s, Ubfd1, Urb1, Vrk3, Wars2, Wbp2, Ythdc2, Zbed4, Zbtb18, Zfp1002, Zfp1008, Zfp110, Zfp268, Zfp808, Zfp937, Zfp987, Zfp991, Zwint
